# STK17A knockdown 96h A375

Organism: Homo sapiens
Source: Enrichr library L1000 Kinase and GPCR Perturbations
Set type: genes differentially expressed after knockdown, knockout, mutation or overexpression of the named gene
Resource: https://clue.io/

Up-regulated or higher (300):
KIAA0753, DDR1-DT, ID2B, CRYGA, TUBG2, DCAF13, TLR6, PRSS53, TAS2R7, ZNF76, KCNJ9, H1-1, HLA-DMA, TIA1, TRBV10-2, TEKT2, LOC100131298, BTN2A2, PCDHB1, HCRTR1, CEP164, COL19A1, FZD9, ZC2HC1C, COL4A3,
FSTL4, VAX2, LRRC40, HSD17B10, TDRKH, LIM2, ZNF419, FGF23, ZNF274, TBX1, PLAAT2, NEK11, CROCC, PACRG, LIMD2, BCL2L11, CDK20, ADCYAP1R1, RBMXL2, PRPS1L1, UCP3, H2BC15, CLXN, ZFR2, DNAJA4,
HES2, PRLH, TFDP3, ERC2-IT1, ABCD1, RPL12, HEMK1, CEP41, AQP2, ABCC8, ZNF286A, CEP104, CNGA1, PAX8, TRAFD1, HCRT, ART1, LOC57399, GPR18, MYCT1, OR52A1, GPATCH4, KRT35, LOC145678, CIITA,
TSNAXIP1, MC3R, PAK4, VPS16, FOXD2, ELAC1, RFX2, ALDOAP2, LOC100130331, CRYBB2, RIBC2, VPS53, RPS24, DNAH17, ROS1, UBXN1, LOC51145, THPO, BMP8A, NRP2, ADAM18, CSTPP1, FOXN1, OR1A1, MASP2,
BMP10, ERN1, MC2R, URGCP, LOC100130741, CEP250, LHCGR, ZPR1P1, TRHR, ACKR5, IFNA21, PPIA, TGFB3, WDR70, LINC03124, FBXO38, OR7A17, MUL1, LINC01558, EEF1G, OPRM1, OAZ3, TTC21B, BPY2, TSGA10,
GGA2, MBL1P, ENTREP2, SMPD1, LGI2, DNAI2, GRM2, POLD4, RBMS2, HRH4, NEK1, ULK4, LOC284244, PART1, DGKE, DNAJC11, GCNT2, CFAP43, CLDN11, IL1RAPL2, DGCR11, EPB41L4A, CCNT2, RPL13A, CST8,
ZNF280A, HIF3A, CNTNAP3B, FBXL2, SPATA6L, LUZP2, NACA, GPR135, AVPR1A, WNT1, CCDC70, MSH4, ACKR2, KIF17, MTMR8, NENF, KDM8, VPS52, TRPM6, MIR600HG, LARGE1, KCNJ12, H4C4, HOXA2, ADCY10,
TRMO, P2RX2, LPAL2, F11R, SLC14A2, ZNF391, CACNA1F, DLEC1, RARB, AFDN, SMAD6, IL4, NPBWR2, MCF2L-AS1, GRTP1, GABRG3, URB1, KIAA0319, RBM5, USP34, GPATCH8, FNDC8, BTNL3, BCL9, RAP1GAP,
CELSR3, CAND1, PRKY, DGUOK, GPR37L1, CA5BP1, KRTAP1-3, XCL1, SMG7-AS1, PRAMEF11, MYL6, SPTLC2, ADAM5, CATR1, KCNH1, ZSWIM1, PYY, MYO3A, KIR2DL5A, FOXE1, GABRR2, TLX3, POLR1C, PCDHB3, ADAM3A,
JPT2, SPIN2A, SPAG11A, BAIAP3, IGH, KLHL22, MTNR1A, GPR32, CCKAR, GPR173, MPP2, PLA2G2F, C5AR2, ST7L, INPP1, ZBBX, CLUL1, GPATCH3, THNSL2, ACSBG2, KSR1, IL36R, ETAA1, CBFA2T2, RBM6,
SYT12, SGK2, WDR55, ANKZF1, HIPK3, LMO1, TCP10L3, HYAL3, GPATCH1, BBS1, ADCY1, KIAA1549L, CFAP46, TTLL5, PRKCE, GFOD3P, FRMD4B, MIP, WDR7, TRPV1, CNTLN, SCTR, STIM1, SNAPC3, CNTRL,
EFR3B, TNFSF18, PBOV1, ZNF669, RHO, SEMA4G, RASGRF1, SOX14, NPHP4, TEX41, VN1R1, IL5, GNL3L, OR10H3, AXIN1, RPL3, POU6F2, OR2H2, KCNA2, C10orf95, RPL37, DNAH6, FOXB1, PLAC4, OR2B6

Down-regulated or lower (300):
RBFA, PDZD7, LRCH1, APP, SLC2A4, THAP11, HTT, TAP2, RPL32, IGHA1, DGCR5, RGS6, PDX1, MRPS7, AMN, RANBP10, NCBP1, CAMK2G, MSI1, TAF5L, SPDEF, FLJ11710, ADM2, KISS1, XRCC6,
OR11A1, TFE3, MECP2, MGAT5, CTF1, DCC, FRMPD4, KRIT1, ZNF696, PCYT1B, ADGRE3, CEBPB, LY6G6E, HTN3, RPL23AP53, NEUROG3, PTPN12, NEU2, MMRN2, SHCBP1L, GBF1, KLHL20, HELZ, PLEKHH3, LFNG,
FOXP3, USP27X, PIK3R2, KIAA1614, CCND3, ATF7IP, POMC, ZNF710, DTX3, ACSL6, MAN2C1, SIRT4, KLF17P1, PPBPP2, GEMIN2, FBXL8, HTR7, SNTB1, CHAT, FFAR3, RPLP0, TRIM33, PIWIL2, CELF1, SRRT,
CPLANE2, METTL13, FFAR2, ADAMTS8, GPALPP1, FDFT1, RPS29, TRPC5, SBF1, NUP50, PRL, HTR1D, PPP2R2A, RPL21, PRMT2IP, PKDREJ, KHDC1L, SREBF2, NUP54, YY1, HOXD12, PCDHGB5, NUDT9, RGS12, ALX3,
SDK2, CACNA1I, RANBP3, ZCCHC4, PRKACG, HGC6.3, TLX2, SF3A1, KIAA0087, ZSCAN2, TRAPPC14, MIA2, TAOK2, NTNG1, SOCS3, GRID2, SAMD4B, PIGL, MYL10, BTBD7, DMC1, KCNA10, NRIP2, MTFR1, PCDHGC3,
TBC1D17, LAMC3, GJA9, RPL27, MGAT3, SEC14L3, TTPA, DKFZP434A062, PSMD4, DTNA, PCNX1, POMP, GH2, WRNIP1, BCAS2, MTTP, LOC100131532, ADAMTS7, NOS2, PURG, CNTN6, BLZF1, CREB3L1, OCLM, CCT8L2,
PCMT1, SMIM2, PCBP1, POMT2, AVP, CYSLTR2, ALKBH4, HIF1AN, ZBTB7A, TIMELESS, GUCA1B, FUT7, CAB39L, LINC00115, TMX1, POLR3F, AMBRA1, DCLK2, SLITRK2, SIGLEC1, NFKB2, P2RX3, CEACAM3, COLQ, HIC1,
TSC22D2, CDC25B, IFNA2, RPSA, TUBG1, STRN3, NMUR1, NR5A1, POLR2A, CNOT3, MCPH1, HOXA3, CLCN1, MYL3, JAK3, PDIA2, CDC14A, PGRMC1, RAB3GAP2, RIF1, EXOC6B, CRX, GLP1R, LINC00574, RRP15,
TONSL, EHMT1, CCDC144A, BAZ2A, ADAM19, RPL41, HYAL4, ZXDB, FBXO24, FGF3, CHRM2, KLK14, WDHD1, KCNA3, ATXN2L, NELFA, GTPBP10, CETN3, LRRC8E, SIGLEC8, AEN, CBL, KRT3, BTF3, ETFB,
XCR1, CABP5, TBC1D10B, ZDHHC17, XRCC1, DDO, U2AF2, ST3GAL2, BBS7, INTS3, ATXN2, GLI2, SLC66A3, TIMM9, HCCS, ATP6V0A2, HEXA-AS1, PPM1A, LINC02249, FOXJ3, ZP2, CSNK1G1, CNNM1, LILRA1, PHLPP2,
A4GALT, PHTF2, CCNB1, RPE65, CHRNE, DCUN1D1, GALR1, PBX2, PRLR, AKAP4, CDH15, TUBA1C, LIMK1, TRIM10, PROSER1, LOC100288594, SP2, LIN7B, SCIN, SH2D3C, A4GNT, VWA7, GRIA4, NRL, SEC14L1,
LCOR, HEATR1, NR2E3, FAM153A, NEURL1, MAT2A, RPL9, RRP1, RPS15A, OR3A2, FLVCR2, GSG1, TRMU, CAT, ARHGAP17, HMGXB4, KCND3, CRHR2, C2CD2L, POU6F1, OLAH, TTTY2, RNF185, MTNR1B, ONECUT1
